Compound: salsolinol
Species: Homo sapiens
Database: DSigDB
Evidence: expression signature from Connectivity Map microarrays

Down in PC3 cells (1):
- SERPINE1 (serpin family E member 1)

Up in PC3 cells (2):
- DMBT1 (deleted in malignant brain tumors 1)
- STC1 (stanniocalcin 1)
